Set: Endocrine conserved enriched transcription factors, PMC5360028 (Table2)
Species: Homo sapiens
Database: Enrichr library Table Mining of CRISPR Studies
Study: PMC5360028
Set type: hits from tables of published CRISPR screens

Genes (16):
BHLHE41, CDX4, ESR1, ETV1, FEV, ISL1, LMO1, MNX1, NEUROD1, NKX3-2, NR0B1, PGR, RFX2, RFX6, RUNX1T1, ZNF516
